Gene list: Aliskiren_SW 1088
Species: Homo sapiens
Database: Harmonizome dataset Tahoe Therapeutics Tahoe 100M Perturbation Atlas
Description: Aliskiren perturbation in SW 1088 cell line (Tahoe Therapeutics)
Set type: drug perturbation
Association: gene-drug perturbation associations by differential expression of gene following drug perturbation
Measurement: gene expression by RNA-seq

Increased expression (100):
- COL6A3 (collagen type VI alpha 3 chain)
- CXCL8 (C-X-C motif chemokine ligand 8)
- VEGFC (vascular endothelial growth factor C)
- EGFR (epidermal growth factor receptor)
- HYCC1 (hyccin PI4KA lipid kinase complex subunit 1)
- ATP13A3 (ATPase 13A3)
- KYNU (kynureninase)
- ZC3HAV1 (zinc finger CCCH-type containing, antiviral 1)
- PRELID2 (PRELI domain containing 2)
- CDH13 (cadherin 13)
- NR3C1 (nuclear receptor subfamily 3 group C member 1)
- STC1 (stanniocalcin 1)
- GLIS3 (GLIS family zinc finger 3)
- IL6 (interleukin 6)
- MAP4K4 (mitogen-activated protein kinase kinase kinase kinase 4)
- FNDC3A (fibronectin type III domain containing 3A)
- PDE4D (phosphodiesterase 4D)
- NRXN3 (neurexin 3)
- ZSWIM6 (zinc finger SWIM-type containing 6)
- SON (SON DNA and RNA binding protein)
- LAMC1 (laminin subunit gamma 1)
- EXOC4 (exocyst complex component 4)
- SPTBN1 (spectrin beta, non-erythrocytic 1)
- RNF145 (ring finger protein 145)
- PTPN12 (protein tyrosine phosphatase non-receptor type 12)
- AGAP1 (ArfGAP with GTPase domain, ankyrin repeat and PH domain 1)
- SAMD4A (sterile alpha motif domain containing 4A)
- CDK6 (cyclin dependent kinase 6)
- IMMP2L (inner mitochondrial membrane peptidase subunit 2)
- ITGA2 (integrin subunit alpha 2)
- MKLN1 (muskelin 1)
- FNDC3B (fibronectin type III domain containing 3B)
- SIPA1L1 (signal induced proliferation associated 1 like 1)
- N4BP2L2 (NEDD4 binding protein 2 like 2)
- ETS1 (ETS proto-oncogene 1, transcription factor)
- HERC4 (HECT and RLD domain containing E3 ubiquitin protein ligase 4)
- SETD5 (SET domain containing 5)
- FRMD6 (FERM domain containing 6)
- USP47 (ubiquitin specific peptidase 47)
- ATP2B1 (ATPase plasma membrane Ca2+ transporting 1)
- DST (dystonin)
- CCDC14 (coiled-coil domain containing 14)
- SDK1 (sidekick cell adhesion molecule 1)
- MT1X (metallothionein 1X)
- HIP1 (huntingtin interacting protein 1)
- TBC1D5 (TBC1 domain family member 5)
- ARHGAP24 (Rho GTPase activating protein 24)
- ZFP36L1 (ZFP36 like 1 zinc finger CCCH-type)
- RUNX1 (RUNX family transcription factor 1)
- SPOCK1 (SPARC (osteonectin), cwcv and kazal like domains proteoglycan 1)
- SEPTIN9 (septin 9)
- EFNA5 (ephrin A5)
- SEMA3A (semaphorin 3A)
- DNAH11 (dynein axonemal heavy chain 11)
- OSMR (oncostatin M receptor)
- MYH9 (myosin heavy chain 9)
- HUWE1 (HECT, UBA and WWE domain containing E3 ubiquitin protein ligase 1)
- SPAG9 (sperm associated antigen 9)
- DENND1A (DENN domain containing 1A)
- HNRNPC (heterogeneous nuclear ribonucleoprotein C)
- GPBP1 (GC-rich promoter binding protein 1)
- SEC24A (SEC24 homolog A, COPII component)
- TFPI (tissue factor pathway inhibitor)
- ETV6 (ETS variant transcription factor 6)
- C1D (C1D nuclear receptor corepressor)
- HIVEP2 (HIVEP zinc finger 2)
- HIPK2 (homeodomain interacting protein kinase 2)
- GLS2 (glutaminase 2)
- GBE1 (1,4-alpha-glucan branching enzyme 1)
- COPB1 (coat protein complex I subunit beta 1)
- STARD13 (StAR related lipid transfer domain containing 13)
- SMARCA5 (SNF2 related chromatin remodeling ATPase 5)
- RNF216 (ring finger protein 216)
- FAM107B (family with sequence similarity 107 member B)
- TTC17 (tetratricopeptide repeat domain 17)
- SOD2 (superoxide dismutase 2)
- SNX9 (sorting nexin 9)
- SYNPO (synaptopodin)
- CD55 (CD55 molecule (Cromer blood group))
- ANKRD28 (ankyrin repeat domain 28)
- TNIP1 (TNFAIP3 interacting protein 1)
- JAZF1 (JAZF zinc finger 1)
- EHBP1 (EH domain binding protein 1)
- UBN2 (ubinuclein 2)
- AHR (aryl hydrocarbon receptor)
- SMURF1 (SMAD specific E3 ubiquitin protein ligase 1)
- PIK3R1 (phosphoinositide-3-kinase regulatory subunit 1)
- BAZ2A (bromodomain adjacent to zinc finger domain 2A)
- AKAP13 (A-kinase anchoring protein 13)
- KLF7 (KLF transcription factor 7)
- ASPH (aspartate beta-hydroxylase)
- IGFBP7 (insulin like growth factor binding protein 7)
- CTNNA1 (catenin alpha 1)
- ITPR3 (inositol 1,4,5-trisphosphate receptor type 3)
- GRB10 (growth factor receptor bound protein 10)
- ZEB2 (zinc finger E-box binding homeobox 2)
- SLC2A13 (solute carrier family 2 member 13)
- RAB3GAP2 (RAB3 GTPase activating non-catalytic protein subunit 2)
- DIAPH3 (diaphanous related formin 3)
- PITPNC1 (phosphatidylinositol transfer protein cytoplasmic 1)

Decreased expression (100):
- GAPDH (glyceraldehyde-3-phosphate dehydrogenase)
- IGFBP3 (insulin like growth factor binding protein 3)
- VIM (vimentin)
- FTL (ferritin light chain)
- SERPINE2 (serpin family E member 2)
- FN1 (fibronectin 1)
- HSP90B1 (heat shock protein 90 beta family member 1)
- PTMA (prothymosin alpha)
- TGFBI (transforming growth factor beta induced)
- HLA-B (major histocompatibility complex, class I, B)
- TMSB10 (thymosin beta 10)
- ACTG1 (actin gamma 1)
- CALR (calreticulin)
- ZNF395 (zinc finger protein 395)
- RPLP1 (ribosomal protein lateral stalk subunit P1)
- LOC112694756 (uncharaterized LOC112694756)
- PKM (pyruvate kinase M1/2)
- CYP1B1 (cytochrome P450 family 1 subfamily B member 1)
- TENT5A (terminal nucleotidyltransferase 5A)
- COL1A1 (collagen type I alpha 1 chain)
- TIMP3 (TIMP metallopeptidase inhibitor 3)
- TPM4 (tropomyosin 4)
- CANX (calnexin)
- F3 (coagulation factor III, tissue factor)
- TMSB4X (thymosin beta 4 X-linked)
- LGALS1 (galectin 1)
- MEF2A (myocyte enhancer factor 2A)
- RPL35A (ribosomal protein L35a)
- HIF1A (hypoxia inducible factor 1 subunit alpha)
- MAP1B (microtubule associated protein 1B)
- PGK1 (phosphoglycerate kinase 1)
- RPL5 (ribosomal protein L5)
- ELL2 (elongation factor for RNA polymerase II 2)
- HM13 (histocompatibility minor 13)
- RPL34 (ribosomal protein L34)
- CCNI (cyclin I)
- PRSS23 (serine protease 23)
- DLG1 (discs large MAGUK scaffold protein 1)
- CALD1 (caldesmon 1)
- KHDRBS1 (KH RNA binding domain containing, signal transduction associated 1)
- RPS6 (ribosomal protein S6)
- COL1A2 (collagen type I alpha 2 chain)
- S100A6 (S100 calcium binding protein A6)
- SCD (stearoyl-CoA desaturase)
- HMGB1 (high mobility group box 1)
- RPS14 (ribosomal protein S14)
- CAVIN1 (caveolae associated protein 1)
- EGR1 (early growth response 1)
- TRA2A (transformer 2 alpha homolog)
- CST3 (cystatin C)
- TNNC1 (troponin C1, slow skeletal and cardiac type)
- RAB1A (RAB1A, member RAS oncogene family)
- UBE2B (ubiquitin conjugating enzyme E2 B)
- WDR45B (WD repeat domain 45B)
- RPLP2 (ribosomal protein lateral stalk subunit P2)
- SEPTIN7 (septin 7)
- P4HA2 (prolyl 4-hydroxylase subunit alpha 2)
- B2M (beta-2-microglobulin)
- RPL11 (ribosomal protein L11)
- RPL9 (ribosomal protein L9)
- GNAS (GNAS complex locus)
- FXR1 (FMR1 autosomal homolog 1)
- IRF2BP2 (interferon regulatory factor 2 binding protein 2)
- ADM (adrenomedullin)
- COL6A1 (collagen type VI alpha 1 chain)
- RSF1 (remodeling and spacing factor 1)
- SEC31A (SEC31 homolog A, COPII component)
- ENO1 (enolase 1)
- ACBD3 (acyl-CoA binding domain containing 3)
- NACA (nascent polypeptide associated complex subunit alpha)
- ELP4 (elongator acetyltransferase complex subunit 4)
- RAD21 (RAD21 cohesin complex component)
- MARCHF6 (membrane associated ring-CH-type finger 6)
- PSD3 (pleckstrin and Sec7 domain containing 3)
- TRIO (trio Rho guanine nucleotide exchange factor)
- S100A10 (S100 calcium binding protein A10)
- CADM1 (cell adhesion molecule 1)
- SREBF2 (sterol regulatory element binding transcription factor 2)
- PALLD (palladin, cytoskeletal associated protein)
- MT2A (metallothionein 2A)
- PABPC1 (poly(A) binding protein cytoplasmic 1)
- ARL6IP1 (ARL6 interacting reticulophagy regulator 1)
- TOMM20 (translocase of outer mitochondrial membrane 20)
- ARPC2 (actin related protein 2/3 complex subunit 2)
- EMP1 (epithelial membrane protein 1)
- VCL (vinculin)
- RTN4 (reticulon 4)
- RBMS3 (RNA binding motif single stranded interacting protein 3)
- RAI14 (retinoic acid induced 14)
- TUBB (tubulin beta class I)
- CALM2 (calmodulin 2)
- EIF3D (eukaryotic translation initiation factor 3 subunit D)
- RPS16 (ribosomal protein S16)
- HLA-C (major histocompatibility complex, class I, C)
- STAT1 (signal transducer and activator of transcription 1)
- PIAS1 (protein inhibitor of activated STAT 1)
- TANK (TRAF family member associated NFKB activator)
- SLC25A36 (solute carrier family 25 member 36)
- BZW1 (basic leucine zipper and W2 domains 1)
- UBE2D2 (ubiquitin conjugating enzyme E2 D2)
